# CPC009 A375 6H-BRD-K89224880-10.0

Organism: Homo sapiens
Source: Enrichr library LINCS L1000 Chem Pert
Set type: genes differentially expressed after treatment with a drug or compound
Resource: https://clue.io/

Up-regulated or higher (44):
ANKRD12, APOE, ATF7IP, AURKB, BSPRY, C5, CAST, CCKAR, CCL25, CCND1, CLCNKB, CNOT3, CNOT8, COLQ, CRBN, DDX4, DICER1, DTL, ELAC2, FOXC2, GAPDH, HS2ST1, HSD17B11, HSP90B1, HSPH1,
IGHM, LAP3, MNAT1, NR0B2, NREP, NRG1, PCK2, PHGDH, PMM2, POLE2, PPP2R5B, PTK2B, RHOV, SYNGR3, TCERG1, TCP10L3, TFDP1, UTP14A, ZNF586

Down-regulated or lower (35):
KPNA6, OR2W1, APOA1, JMJD7, PRR16, TMEM230, AKT1, ENPP1, BCLAF1, CPNE3, RNMT, EGFR, CMPK1, CDKN2D, MYO1F, STAT5B, LINC01565, ART3, CARMIL1, CDC14B, GFER, APMAP, ANGEL2, PTPRA, CALM1,
MAP3K12, NPRL2, DYRK2, KIAA0509, ACSBG1, LAX1, HLA-DRA, ASS1, HLA-DMA, ZNF821
